# GSE228017 0 V 1 PARTHENOLIDE HUMAN

Organism: Homo sapiens
Source: Enrichr library RummaGEO DrugPerturbations 2025
Set type: genes differentially expressed after treatment with a drug or compound
Resource: https://rummageo.com/

Up-regulated or higher (867):
AAK1, ABCA4, ABCB6, ABCC1, ABCD1, ABCG2, ABHD11, ABHD12, ABHD15, ABHD2, ABHD4, ACD, ACER2, ACHE, ACOT13, ACP2, ACSL3, ADAM12, ADAM20, ADAM21, ADIPOR1, ADM, ADRM1, AEN, AGFG1,
AHCYL2, AHNAK, AIFM2, AIMP2, AK1, AKAP13, AKIRIN2, AKR1B10, AKR1C1, AKR1C2, AKR1C3, AKT1S1, ALAS1, ALDH3A1, ALDOC, ALG2, ALG3, ALKBH6, ALOX5, ALOXE3, ALS2CL, AMDHD2, AMHR2, ANGPTL4, ANO10,
ANXA2, ANXA7, ANXA9, AP1S1, APP, AQP3, AREL1, ARFGAP3, ARHGAP21, ARHGAP30, ARHGAP35, ARHGAP45, ARHGEF18, ARL8A, ARPC1B, ARRB1, ARRDC1, ARRDC2, ARRDC4, ASPG, ATF3, ATG13, ATG16L1, ATG2B, ATG4A,
ATG9B, ATOSB, ATP11C, ATP13A2, ATP2C1, ATP6AP1, ATP6V0A1, ATP6V0A2, ATP6V0B, ATP6V0C, ATP6V0D1, ATP6V0E1, ATP6V1C1, ATP6V1E1, ATP6V1G1, ATP8B2, B3GAT3, B4GALNT1, B4GALT1, BABAM1, BACH2, BAIAP2L1, BCAN, BCAP31, BCAR1,
BCL11B, BCL2L1, BCL2L13, BCL3, BCL6, BCL9L, BCO1, BDKRB2, BEND7, BEST1, BEX5, BHLHA15, BHLHE40, BICDL1, BIN1, BIRC3, BLVRB, BMP1, BNIP3, BOLA2B, BRD10, BRD2, BSCL2, BSDC1, C19orf33,
C19orf38, C6orf89, C9orf50, CACNA1H, CALB2, CAMK2G, CAP1, CAPN2, CAPN9, CAPNS1, CASS4, CAVIN1, CBR1, CBR3, CCDC17, CCDC89, CCL26, CCRL2, CD151, CD58, CD63, CD68, CDC42BPG, CDH23, CDH5,
CDK5, CDK5R2, CDPF1, CEACAM6, CEP126, CERK, CERS2, CGN, CHAC1, CHMP5, CHORDC1, CHPF, CHPF2, CHST15, CILK1, CILP2, CLCF1, CLCN7, CLDN15, CLDN23, CLDN4, CLIC1, CLIP1, CLN3, CLN8,
CLPTM1, CLPTM1L, CLTB, CLTC, CLU, CNKSR1, COLQ, COPZ2, COXFA4L3, CPEB4, CPM, CRB3, CREB3L4, CRELD1, CREM, CRYBG2, CTDP1, CTNS, CTSA, CTSL, CTTN, CUEDC1, CUTC, CXCR6, CYB5R1,
CYP1A1, CYP4F11, CYP4F3, CYSRT1, DAD1, DBNDD1, DDIT3, DDN, DEDD, DENND11, DHRS3, DHRSX, DIPK1A, DLGAP3, DNAJC16, DNAJC25, DNAJC3, DNASE1L1, DOCK9, DPYD, DSCAM, DST, DTX1, DUSP12, DUSP13A,
DUSP16, DUSP3, DUSP4, DUSP5, DYNC1H1, DYNC1I1, DYNLT4, ECPAS, EDA2R, EDEM2, EDN1, EFR3B, EGFL7, EID3, ELF3, ELL, ELL2, ELMO2, ELOVL1, EMC3, EML2, EML6, ENO1, ENOX1, ENTPD6,
EPHA2, EPHX1, EPS8L1, ERAP1, ERBB2, ERC2, ERGIC3, ERMP1, ERP44, ERRFI1, ERVH48-1, ESYT2, ETS2, ETV4, ETV5, EVI5L, EXD2, FAM161B, FAM174A, FAM20A, FAM219A, FAM25G, FAM32A, FANK1, FBXO36,
FDXR, FECH, FHIP2B, FKBP2, FLII, FLVCR2, FLYWCH1, FNBP1, FNDC3B, FOSL1, FOXJ3, FREM3, FTH1, FTL, FUCA1, FURIN, FXR2, FYCO1, FZR1, GABARAPL1, GAREM1, GBA1, GCLC, GCLM, GDF15,
GDPD5, GET3, GIPC1, GLG1, GLIS3, GLMP, GLP2R, GNE, GOLGA2, GPAT3, GPATCH3, GPR108, GPR37L1, GPRC5C, GPX2, GPX3, GRAMD1A, GRHL3, GRIK5, GRK2, GRN, GSN, GSR, GUK1, HAGH,
HAX1, HECTD3, HES2, HEXB, HHIPL2, HIP1R, HMOX1, HS1BP3, HSPA1L, HTATIP2, HYOU1, ID3, IDS, IER3, IER5, IER5L, IFFO2, IFNGR1, IFRD1, IGF2R, IGSF3, IL13RA1, IL6R, INVS, IRF2BP2,
IRF6, ISG20, ITGA5, ITGB1, ITGB5, ITM2C, ITPKC, JAKMIP3, JTB, KCMF1, KCNAB2, KCND3, KCNH2, KCTD21, KDM2A, KDM4C, KDM5C, KEAP1, KIAA0319, KIAA0513, KIAA1671, KIF1B, KIF1C, KIF3B, KIFC3,
KLF2, KLF4, KLHL21, KRT80, KSR1, LAMA4, LAMC1, LAMC2, LAMP1, LASP1, LDLRAD1, LEMD2, LENEP, LGI2, LHFPL2, LIF, LIMD1, LIPH, LITAF, LMAN2, LMNA, LMTK2, LMTK3, LOC102724023, LOC112694756,
LONP1, LRP10, LRP11, LRRC15, LRRC51, LSR, LTBR, LYNX1, LYPD3, LYST, MACO1, MAFG, MAP2K4, MAP3K10, MAP3K14, MAPK8IP2, MCF2L2, MCOLN1, MDM2, MEAK7, MED8, MEF2D, MGAM, MGAT4B, MIA3,
MICA, MICAL1, MISP, MMAB, MMP24OS, MOB3C, MOGS, MPP3, MPZL3, MRPL9, MRPS18A, MSANTD3, MSRB3, MST1R, MTA3, MVB12A, MXD1, MXRA8, MYH14, MYL12A, MYL12B, MYO10, MYO18A, MYO1B, NAA80,
NADK, NAGPA, NCDN, NCLN, NCOA3, NDUFAF6, NECAB2, NECAB3, NECTIN4, NFE2L1, NFKBIA, NFS1, NFX1, NIBAN2, NIM1K, NIPAL2, NOP10, NPC1, NPLOC4, NPTN, NQO1, NQO2, NR1H3, NR4A1, NR4A2,
NSFL1C, NSG2, NSMF, NUDT8, OPN3, OR5C1, OR6C74, ORMDL2, OSGIN1, OVOL1, P2RY6, P4HA2, PACSIN2, PAFAH2, PANX2, PCDH1, PCDHA13, PCDHAC1, PCDHAC2, PCDHB16, PCYT1A, PDE6D, PDLIM2, PEDS1, PELO,
PGPEP1, PHF1, PHGDH, PHLDA2, PHLDA3, PI4K2A, PIGL, PIP4K2C, PIR, PISD, PITRM1, PKD1L2, PKDREJ, PKM, PLA2G12A, PLA2G4F, PLEC, PLK3, PLOD3, PLXNA2, PLXNB2, PNPLA2, PNPLA6, POLD4, POMGNT1,
POU4F3, PPIB, PPP1R11, PPP2R2C, PPP2R5B, PPP3CC, PRDX1, PRKCA, PRKCSH, PRNP, PRPF18, PRR15L, PRRT3, PRSS22, PRSS37, PSCA, PSD3, PSENEN, PSMA5, PSMA6, PSMA7, PSMB1, PSMB2, PSMB3, PSMB4,
PSMB5, PSMB6, PSMB7, PSMC2, PSMC3, PSMC4, PSMD1, PSMD11, PSMD13, PSMD14, PSMD2, PSMD4, PSMD6, PTAFR, PTGR1, PTGS1, PTK6, PTPRE, PTTG1IP, PXDN, PYGB, RAB10, RAB11FIP1, RAB37, RAB43,
RAB4B, RAB5IF, RAB7A, RABAC1, RAD23B, RAI2, RAMACL, RAP1GAP, RAPGEF2, RAPGEF3, RASAL1, RASD1, RASGEF1A, RBCK1, RBM47, RBMS1, RBP4, RCAN1, RELL2, RFFL, RGPD1, RHBDF1, RHBG, RHOA, RIMKLA,
RIOK3, RMC1, RNASEH2A, RNASEK, RND1, RND3, RNF103, RNF112, RNF114, RNF19A, RNF224, RNF25, RNF39, RNLS, ROM1, RPN1, RPN2, RPS6KA2, RRAGD, RRBP1, S100A10, S100A11, S1PR3, S1PR4, SACK1A,
SARS1, SBNO1, SCAMP3, SCAP, SCPEP1, SDC4, SDCBP, SDCBP2, SDF2, SDF4, SDR16C5, SEC11C, SEC13, SEC14L1, SEC23B, SEC24C, SEC61A1, SEC61B, SECTM1, SEL1L3, SELENOM, SEPTIN9, SERHL2, SERINC3, SERINC5,
SERPINB8, SERPINI1, SERTAD1, SESN2, SFMBT2, SFTPA2, SFXN5, SH2D3A, SH3BP4, SH3GLB1, SH3TC1, SHC1, SIDT2, SIRT2, SLC16A13, SLC17A8, SLC20A1, SLC25A20, SLC27A4, SLC28A1, SLC34A3, SLC35A2, SLC35B2, SLC35H1, SLC36A1,
SLC37A3, SLC38A1, SLC38A6, SLC3A2, SLC43A2, SLC45A1, SLC48A1, SLC4A2, SLC51A, SLC52A2, SLC61A1, SLC6A6, SLC7A11, SLC9A7, SLC9C2, SLC9D1, SMAD3, SMIM29, SMIM5, SMUG1, SMURF1, SNTA1, SNTB2, SNX31, SOD1,
SPAG4, SPAG9, SPATA13, SPATA2, SPATC1L, SPINT1, SPIRE1, SPIRE2, SPNS2, SPNS3, SPRING1, SPTBN1, SQSTM1, SRPRB, SRXN1, SSX1, ST6GALNAC4, STAT3, STBD1, STIM1, STK38, STK40, STOM, STX1A, STX3,
STXBP1, SURF4, SUSD6, SYNGR3, SYNPO, SYT15B, SYTL2, TACSTD2, TALDO1, TANGO2, TAS2R4, TBC1D26, TBKBP1, TBX10, TCP11L2, TCTA, TEP1, TESK1, TG, TIMP2, TINCR, TKT, TLCD2, TLE6, TMC6,
TMC7, TMCO4, TMED9, TMEM115, TMEM120A, TMEM131, TMEM141, TMEM147, TMEM150A, TMEM198, TMEM208, TMEM63B, TMEM92, TMTC2, TNFAIP2, TNFRSF10B, TNFRSF10C, TNFRSF1A, TNFRSF21, TNFSF9, TNS4, TOM1, TOM1L2, TOX4, TP53INP1,
TP53INP2, TRADD, TRAF4, TRAFD1, TRAPPC14, TRIB3, TRIM16, TRIM17, TRIM29, TRIM47, TRIO, TRIP12, TRPM4, TSC22D2, TSKU, TSPAN1, TTC17, TTYH1, TUBA4A, TUBG2, TUFT1, TUT7, TXN2, TXNRD1, UBASH3B,
UBC, UBL4A, UBQLN1, UBR4, UBTD1, UCHL1, UFD1, ULBP1, ULBP2, ULK1, UNKL, UPP1, USP19, USP24, USP32, VAMP8, VASN, VAT1, VCP, VDAC1, VEGFA, VEGFD, VGF, VMP1, VPS37A,
VPS39, VSIG10L, VSIR, VTCN1, WASHC3, WDR45, WDR81, WFS1, WIPI1, WWP2, XPNPEP1, YBEY, ZBTB21, ZBTB43, ZBTB7B, ZC2HC1C, ZC3H12A, ZDHHC16, ZDHHC3, ZDHHC5, ZDHHC7, ZDHHC9, ZFPM1, ZFYVE1, ZFYVE26,
ZHX1-C8orf76, ZMAT5, ZNF222, ZNF235, ZNF329, ZNF365, ZNF524, ZNF57, ZNF580, ZNF746, ZNF778, ZNFX1, ZNHIT1, ZNRD2, ZSWIM6, ZSWIM8, ZZEF1

Down-regulated or lower (1229):
AADAT, AASS, ABHD10, ABRAXAS1, ACAA2, ACACB, ACAD11, ACBD7, ACCS, ACOD1, ACP4, ACRV1, ACSS3, ACTRT3, ADA, ADAMTS1, ADAMTS19, ADAMTS9, ADGRB2, ADGRL3, ADH5, ADIPOR2, ADRA2B, ADSL, AFAP1L2,
AFG2A, AGL, AGMAT, AGPAT5, AIF1L, AIG1, AKAP12, AKAP5, ALDH7A1, ALDH9A1, ALOX15, AMER1, AMH, AMOTL1, ANKRD34B, ANKRD36, ANKRD50, ANKS1B, ANLN, ANO2, ANTXR1, ANXA2R, ANXA6, APBA1, APIP,
ARHGAP11A, ARHGAP33, ARHGAP4, ARHGAP9, ARHGEF10, ARHGEF17, ARHGEF19, ARHGEF25, ARHGEF26, ARHGEF28, ARHGEF39, ARHGEF6, ARID5B, ARL3, ARL4A, ARL6IP6, ARMC9, ARMCX1, ARMCX4, ARMCX5-GPRASP2, ARPIN-AP3S2, ARSJ, ARTN, ASB9, ASF1B,
ASPM, ASTL, ATAD2, ATAD5, ATF7IP, ATP5F1A, ATRIP, ATRNL1, ATRX, ATXN7L3B, AURKA, AURKB, BARD1, BARX2, BAZ1B, BBX, BCAT1, BCL11B, BCL2L12, BCL7A, BCLAF1, BEX3, BFSP2, BIRC5, BLM,
BOD1, BORA, BRCA1, BRCA2, BRI3BP, BRIP1, BTG1, BTN2A2, BTNL9, BUB1, BUB1B, BUD13, C17orf75, C18orf54, C1orf115, C1QL4, C21orf58, C2CD4C, C2CD5, C2orf15, C4orf33, C4orf46, C5, C5orf34, C9orf40,
CALHM6, CALML4, CARD10, CARMIL3, CASP2, CASP8AP2, CBX1, CBX2, CBX5, CCDC138, CCDC14, CCDC170, CCDC171, CCDC34, CCDC74A, CCDC74B, CCDC77, CCDC88A, CCNA2, CCNB1, CCNB1IP1, CCNB2, CCNE2, CCNF, CCP110,
CD24, CDC20, CDC25A, CDC25C, CDC45, CDC6, CDC7, CDCA2, CDCA3, CDCA4, CDCA5, CDCA7, CDCA8, CDH18, CDH2, CDH26, CDK1, CDK2, CDK4, CDK5RAP2, CDKN2C, CDKN3, CDT1, CDV3, CENPA,
CENPC, CENPE, CENPF, CENPH, CENPI, CENPK, CENPL, CENPM, CENPN, CENPQ, CENPU, CENPW, CEP128, CEP135, CEP152, CEP44, CEP78, CEP83, CERKL, CFAP20DC, CFAP418, CFAP44, CGAS, CHAF1A, CHAF1B,
CHD3, CHD4, CHDH, CHEK1, CHEK2, CHRNA3, CHRNA5, CHST10, CHST14, CHTF18, CHTOP, CHURC1-FNTB, CIP2A, CKAP2, CKAP2L, CKAP5, CKLF, CKS1B, CKS2, CLEC2D, CLN6, CLSPN, CMSS1, CNTLN, CNTNAP2,
CNTRL, COCH, COL27A1, COL5A2, COL9A2, COQ2, COQ3, CORIN, CRISPLD1, CRISPLD2, CRY2, CSE1L, CSTF2T, CT83, CTSC, CXCL12, CYP26B1, CYP2E1, CYP2J2, CYP2R1, CYP3A43, CYP4V2, DAAM2, DAB2, DARS2,
DBF4, DBF4B, DBI, DBR1, DCDC2, DCK, DCLRE1B, DCPH1, DDHD1, DDHD2, DDIAS, DDX11, DDX39B, DDX43, DEF6, DEK, DEPDC1, DERPC, DHDDS, DHFR, DHRS13, DHRS2, DHTKD1, DIPK1C, DIS3L,
DLGAP5, DNA2, DNAJC9, DNMT1, DNMT3B, DOK1, DPYSL2, DSCAM, DSCC1, DSN1, DTD1, DTL, DTX4, DTYMK, DUSP2, DUSP7, DUT, DYNC2H1, DYRK3, DZIP3, E2F1, E2F2, E2F7, E2F8, EBF3,
ECI1, EEIG2, EFEMP1, EFNB2, EIF2AK2, EIF2B5, ELOVL6, EMC9, EME1, ENPEP, ENTPD1, ENTREP1, EPHA3, EPHA4, EPHB2, ERCC6L, ERVMER34-1, ESCO2, ESD, ESPL1, ESR1, EXO1, EXOG, EXOSC2, EXOSC9,
EXTL2, EZH2, F2R, FAABTP, FAAH2, FAAP24, FAIM, FAM111A, FAM111B, FAM117B, FAM120C, FAM161A, FAM167A, FAM168A, FAM216A, FANCA, FANCB, FANCD2, FANCE, FANCG, FANCI, FANCL, FANCM, FBL, FBN2,
FBXO17, FBXO4, FBXO5, FCHSD2, FDPS, FEN1, FERMT1, FGD1, FIGNL1, FJX1, FKBP5, FLOT2, FMNL3, FOXM1, FRMD5, FSBP, FSCN1, FSTL5, FXN, FXYD6-FXYD2, G2E3, GALNT17, GALNTL6, GAMT, GARNL3,
GAS2L3, GCHFR, GDF11, GDNF, GEMIN4, GFRA1, GGT7, GIGYF1, GIMAP2, GINS1, GINS2, GINS3, GINS4, GKAP1, GLYATL1, GMNN, GMPS, GNB4, GOLIM4, GP1BA, GPAM, GPC2, GPR139, GPR19, GPX8,
GRB14, GREB1, GRID2, GRPEL2, GTPBP3, GTSE1, GUCY1A2, GVQW3, H1-0, H1-10, H1-2, H1-3, H1-4, H1-5, H2AC11, H2AC12, H2AC14, H2AC21, H2AC4, H2AC6, H2AC7, H2AX, H2AZ1, H2AZ2, H2BC11,
H2BC13, H2BC14, H2BC15, H2BC17, H2BC18, H2BC26, H2BC3, H2BC4, H2BC9, H3-3B, H3C13, H3C7, H4C15, H6PD, HACD3, HADH, HAS3, HASPIN, HAT1, HAUS1, HAUS4, HAUS5, HAUS6, HAUS8, HDAC1,
HEATR6, HEBP1, HECTD2, HELLS, HERC5, HEY2, HID1, HIRIP3, HLTF, HMCN1, HMGB1, HMGB2, HMGB3, HMGN1, HMGN2, HMGN3, HMMR, HNMT, HNRNPA1, HNRNPAB, HNRNPC, HNRNPDL, HNRNPF, HOXA11, HOXB7,
HOXC9, HP1BP3, HRK, HROB, HSD17B11, HSPA2, HSPE1, HYLS1, ICA1L, ICMT, ID4, IFIH1, IFNLR1, IFT38, IFT56, IGFBP3, IGSF9, IKBKE, IL17RB, IL27RA, ILF2, ILF3, IMPA2, INCENP, ING3,
INPP5J, INTS6L, INTS7, INTU, IPO4, IPO9, ISOC1, ITGA2B, ITGAE, ITGB3BP, ITIH6, ITPKB, ITPR1, IVD, IVNS1ABP, JADE1, JAK2, JAM3, JPH1, KALRN, KANSL1, KATNAL2, KCNF1, KCNJ8, KCNMB4,
KDM2B, KHDRBS1, KHK, KIAA0586, KIAA1586, KICS2, KIF11, KIF14, KIF15, KIF18A, KIF18B, KIF20A, KIF20B, KIF22, KIF23, KIF24, KIF2C, KIF4A, KIF7, KIFC1, KLF8, KLHL13, KLHL23, KNL1, KNSTRN,
KNTC1, KPNA2, KPNB1, KPTN, KREMEN2, LCMT2, LCORL, LDAF1, LDLRAD3, LHX4, LIFR, LIN9, LMNB1, LMNB2, LOXL1, LOXL3, LPAR1, LRATD1, LRFN1, LRIG1, LRIG3, LRR1, LRRC1, LRRC20, LRRCC1,
LSM11, LSM5, LSM6, LYN, LYPD6, LYRM4, MAD2L1, MAFB, MAGED2, MAGEH1, MAGI3, MALRD1, MAML2, MAMLD1, MAP10, MAP2K6, MAP6D1, MAPK8, MAPT, MASTL, MATCAP1, MATK, MATN2, MATR3, MB21D2,
MBNL1, MBNL3, MCCC1, MCEE, MCF2L, MCM10, MCM3, MCM4, MCM5, MCM6, MCM7, MCM8, MCOLN2, MCRIP1, MDC1, MDH1B, MDN1, MECOM, MEIOC, MELK, MEST, MINAR2, MIS18BP1, MKS1, MMP16,
MMS22L, MND1, MNS1, MNX1, MOCOS, MOV10, MPHOSPH9, MPP2, MRE11, MRM2, MRPL12, MRPL16, MSH2, MSH6, MT1F, MT1X, MT2A, MTARC2, MTBP, MTCL2, MTFR2, MTHFD1, MTMR4, MTMR7, MTX3,
MYB, MYBL1, MYEF2, MYO19, MYRIP, NAA40, NAALADL2, NAB1, NAPRT, NASP, NBPF14, NBPF15, NBPF19, NBPF26, NCAM2, NCAPD2, NCAPD3, NCAPG, NCAPG2, NCAPH, NCKAP5, NCOA5, NDC1, NDC80, NDRG2,
NEDD1, NEIL3, NEK1, NEK2, NEMP1, NEMP2, NES, NEU3, NEURL1B, NEXMIF, NFATC4, NFKB1, NKAIN1, NLRP4, NME7, NMNAT2, NMU, NNT, NOLC1, NONO, NOP53, NOP56, NOP58, NOSTRIN, NPHP3,
NPM1, NPR2, NPY1R, NR2F2, NR5A2, NREP, NRIP1, NRSN1, NSD2, NSMCE4A, NSUN7, NT5DC2, NTAQ1, NUBPL, NUCKS1, NUDT11, NUDT15, NUDT21, NUDT3, NUF2, NUP107, NUP155, NUP160, NUP188, NUP205,
NUSAP1, OAS3, OBI1, ODF2, OGFRL1, OIP5, OLFML3, OPRL1, OVCH1, OVOL2, OXR1, PAG1, PAICS, PAIP2B, PAQR4, PAQR8, PARD6B, PARP1, PARP14, PARP16, PARP2, PARPBP, PATZ1, PAX5, PAX9,
PAXX, PBK, PCDH11X, PCDH11Y, PCDHB8, PCDHGA4, PCDHGA5, PCDHGA6, PCDHGB1, PCDHGB2, PCDHGB3, PCDHGB6, PCLAF, PCMTD2, PCNA, PCNT, PDE3B, PDHB, PEG10, PEX5L, PFAS, PGBD1, PGR, PHACTR4, PHB2,
PHC1, PHGDH, PHLDB1, PHTF1, PI15, PIF1, PIK3R1, PIP4K2B, PJA1, PKIA, PKIB, PKMYT1, PKN3, PLBD1, PLCG1, PLD6, PLEKHG2, PLEKHO1, PLK1, PLK4, PLS1, PLXDC2, PLXNA4, PLXNC1, PM20D2,
POGLUT1, POGLUT2, POGZ, POLA1, POLA2, POLD3, POLE2, POLE3, POLK, POLR1B, POLR3K, POTEI, POTEM, PPA1, PPARGC1B, PPM1F, PPOX, PPP1R3C, PPP1R3D, PPP1R9A, PRC1, PRCP, PRDM6, PRDX3, PRIM1,
PRIM2, PRKD3, PRKDC, PRKG1, PRLR, PRPS2, PRR11, PRTFDC1, PSIP1, PSMC3IP, PSRC1, PSTPIP2, PTAR1, PTGER2, PTGER3, PTMA, PTPN13, PTPRG, PTTG1, PWWP2A, PXMP2, PYGO2, PYROXD2, QDPR, QKI,
RAB13, RAB30, RAB33B, RAB3IP, RAB6C, RACGAP1, RAD21, RAD51AP1, RAD51C, RAD51D, RAD54B, RAD54L, RAI1, RAN, RANBP1, RASSF2, RASSF3, RASSF8, RAVER2, RBBP4, RBBP7, RBBP8, RBL1, RBL2, RBM12B,
RBM24, RBMX, RBMXL1, RCC2, RCCD1, RECQL, RECQL4, REXO5, RFC2, RFC3, RFC4, RFC5, RFWD3, RIBC2, RIPPLY3, RMI2, RMND1, RNF168, ROPN1L, RPL13A, RPL15, RPL22L1, RPL28, RPL3, RPRD2,
RPS12, RPS25, RPS3, RPS9, RRM1, RTKN, RTL8B, RUBCNL, RUMY1, RUMY2, RUMY4, RUNX1T1, SAAL1, SACK1D, SALL2, SAMD9, SAMHD1, SAP30, SARS2, SAXO6, SCAI, SCLT1, SCML2, SCN8A, SCUBE2,
SDC2, SELENOH, SEMA6A, SEMA6D, SEPHS1, SEPTIN10, SEPTIN11, SERF1A, SERF1B, SERTAD4, SFPQ, SFXN2, SGCG, SGK3, SGO1, SGPP2, SH3BGRL, SH3BP1, SHCBP1, SHISA2, SHMT1, SIAH2, SIDT1, SIX2, SIX4,
SKA1, SKA3, SLC16A10, SLC19A1, SLC1A2, SLC24A1, SLC25A15, SLC25A24, SLC25A25, SLC25A40, SLC25A5, SLC27A3, SLC35C1, SLC35G1, SLC37A4, SLC46A1, SLC4A10, SLC9B2, SLF1, SLFN5, SLIT2, SLITRK4, SLITRK6, SMARCD1, SMC1A,
SMC4, SMIM3, SMOC2, SMPDL3B, SMYD2, SNX5, SOAT1, SOCS2, SOD2, SORD, SOWAHA, SOX11, SP140L, SP4, SP8, SPAG5, SPC24, SPC25, SPDL1, SPEF2, SPIDR, SPIN4, SPMIP5, SPNS1, SPSB4,
SRPX2, SRRD, SRSF1, SRSF10, SRSF2, SRSF3, SRSF6, SRSF7, SSRP1, STC1, STC2, STIL, STK39, STMN1, STON2, STS, STX2, STXBP4, SULF1, SUPT16H, SUPT3H, SUSD4, SUV39H1, SUV39H2, SVBP,
SYNCRIP, SYNE2, SYT1, SYT8, SYTL4, SYTL5, TACC3, TADA2A, TARS2, TBC1D32, TBCCD1, TCAF1, TCF19, TCF7L1, TCOF1, TDRD5, TEDC2, TELO2, TET1, TEX14, TEX30, TEX9, TFAM, TFAP4, TFDP1,
TGFB2, TGFBR3, TGM2, THAP10, TIAM1, TICRR, TIGD2, TIMELESS, TIMM8A, TIPIN, TK1, TK2, TLCD4, TLCD5, TMA16, TMEM106C, TMEM107, TMEM164, TMEM168, TMEM17, TMEM181, TMEM230, TMEM237, TMEM44, TMEM47,
TMPO, TMPRSS11E, TMPRSS4, TMSB15C, TMT1A, TMTC4, TNFRSF25, TONSL, TOP2A, TOPBP1, TP63, TP73, TPK1, TPM1, TPT1, TPX2, TRA2B, TRAF3IP2, TRAIP, TRDMT1, TRIM25, TRIM37, TRIM45, TRIM66, TRIP13,
TROAP, TSEN15, TSPAN11, TSPAN12, TSPYL5, TSTD1, TTC21B, TTC28, TTF2, TTK, TUB, TUBA1B, TUBB, TUBE1, UBA5, UBE2C, UBE2Q2, UBE2T, UBIAD1, UBL4A, UBR7, UBTF, UCK2, UGT2B11, UGT2B15,
UGT2B17, UHRF1, ULBP3, UNC119B, UNG, USP1, USP18, USP21, USP46, UXT, VASH1, VASH2, VAV3, VHL, VRK1, VWA2, WARS2, WASF1, WDHD1, WDR19, WDR54, WDR62, WDR72, WDR76, WEE1,
WRAP53, XK, XRCC2, XTBD1, YEATS4, YPEL1, YWHAH, ZBED8, ZBTB10, ZBTB20, ZBTB44, ZBTB9, ZCCHC18, ZDHHC11, ZDHHC17, ZDHHC23, ZFAND1, ZFP14, ZFP30, ZFP62, ZFTA, ZGRF1, ZHX2, ZIC1, ZIC3,
ZIC4, ZMYND11, ZNF100, ZNF106, ZNF107, ZNF114, ZNF141, ZNF165, ZNF22, ZNF25, ZNF273, ZNF318, ZNF331, ZNF33A, ZNF33B, ZNF354C, ZNF367, ZNF395, ZNF43, ZNF443, ZNF492, ZNF496, ZNF519, ZNF521, ZNF530,
ZNF551, ZNF566, ZNF572, ZNF581, ZNF618, ZNF638, ZNF652, ZNF66, ZNF681, ZNF695, ZNF711, ZNF713, ZNF714, ZNF724, ZNF730, ZNF732, ZNF736, ZNF738, ZNF799, ZNF83, ZNF888, ZNF93, ZNG1B, ZNG1C, ZNG1E,
ZSWIM5, ZWILCH, ZWINT, ZYG11A

Study: GSE228017
